Gene list: CPC006 NCIH2073 6H-bi 2536-10.0
Species: Homo sapiens
Database: Enrichr library LINCS L1000 Chem Pert
Set type: genes differentially expressed after treatment with a drug or compound
Resource: https://clue.io/

Up-regulated or higher (82):
- ANKRD36BP2 (ankyrin repeat domain 36B pseudogene 2)
- APBA1 (amyloid beta precursor protein binding family A member 1)
- APOE (apolipoprotein E)
- APRT (adenine phosphoribosyltransferase)
- ARHGAP28 (Rho GTPase activating protein 28)
- ARIH1 (ariadne RBR E3 ubiquitin protein ligase 1)
- ART3 (ADP-ribosyltransferase 3 (inactive))
- ATF4 (activating transcription factor 4)
- ATOSB (atos homolog B)
- ATXN2L (ataxin 2 like)
- BAIAP2 (BAR/IMD domain containing adaptor protein 2)
- BAZ2A (bromodomain adjacent to zinc finger domain 2A)
- BDH2 (3-hydroxybutyrate dehydrogenase 2)
- BTF3P11 (basic transcription factor 3 pseudogene 11)
- CA12 (carbonic anhydrase 12)
- CALD1 (caldesmon 1)
- CBFA2T2 (CBFA2/RUNX1 partner transcriptional co-repressor 2)
- CBLL1 (Cbl proto-oncogene like 1)
- CCKBR (cholecystokinin B receptor)
- CCND2 (cyclin D2)
- CD2BP2 (CD2 cytoplasmic tail binding protein 2)
- CDC14A (cell division cycle 14A)
- CHRDL1 (chordin like 1)
- CIZ1 (CDKN1A interacting zinc finger protein 1)
- CLEC4A (C-type lectin domain family 4 member A)
- CLTA (clathrin light chain A)
- CNMD (chondromodulin)
- CR2 (complement C3d receptor 2)
- CRISP1 (cysteine rich secretory protein 1)
- CXCL2 (C-X-C motif chemokine ligand 2)
- DHTKD1 (dehydrogenase E1 and transketolase domain containing 1)
- DLGAP1 (DLG associated protein 1)
- DLGAP2 (DLG associated protein 2)
- DNAH3 (dynein axonemal heavy chain 3)
- DNAJB5 (DnaJ heat shock protein family (Hsp40) member B5)
- DSG2 (desmoglein 2)
- EI24 (EI24 autophagy associated transmembrane protein)
- GHR (growth hormone receptor)
- GLI2 (GLI family zinc finger 2)
- GMFB (glia maturation factor beta)
- GNB5 (G protein subunit beta 5)
- GPC1 (glypican 1)
- GSTM1 (glutathione S-transferase mu 1)
- GTF2E2 (general transcription factor IIE subunit 2)
- HLTF (helicase like transcription factor)
- HMOX2 (heme oxygenase 2)
- IFNGR1 (interferon gamma receptor 1)
- IFT81 (intraflagellar transport 81)
- KLF3-AS1 (KLF3 antisense RNA 1)
- LEPR (leptin receptor)
- LHFPL6 (LHFPL tetraspan subfamily member 6)
- LSM14A (LSM14A mRNA processing body assembly factor)
- MAP2K2 (mitogen-activated protein kinase kinase 2)
- MAP3K4 (mitogen-activated protein kinase kinase kinase 4)
- MEIS3P1 (Meis homeobox 3 pseudogene 1)
- MT1G (metallothionein 1G)
- MTMR7 (myotubularin related protein 7)
- NAXD (NAD(P)HX dehydratase)
- NBR1 (NBR1 autophagy cargo receptor)
- NCR3 (natural cytotoxicity triggering receptor 3)
- NHLRC2 (NHL repeat containing 2)
- NOTCH1 (notch receptor 1)
- NR0B1 (nuclear receptor subfamily 0 group B member 1)
- NR0B2 (nuclear receptor subfamily 0 group B member 2)
- ODR4 (odr-4 GPCR localization factor homolog)
- P4HA2 (prolyl 4-hydroxylase subunit alpha 2)
- P4HTM (prolyl 4-hydroxylase, transmembrane)
- PAGR1 (PAXIP1 associated glutamate rich protein 1)
- POU5F1P4 (POU class 5 homeobox 1 pseudogene 4)
- PSMG1 (proteasome assembly chaperone 1)
- PTK2B (protein tyrosine kinase 2 beta)
- RAB3GAP2 (RAB3 GTPase activating non-catalytic protein subunit 2)
- RAD50 (RAD50 double strand break repair protein)
- RETREG2 (reticulophagy regulator family member 2)
- SHTN1 (shootin 1)
- TAF1A (TATA-box binding protein associated factor, RNA polymerase I subunit A)
- TLCD3A (TLC domain containing 3A)
- TLL2 (tolloid like 2)
- UBL4A (ubiquitin like 4A)
- ZNF821 (zinc finger protein 821)
- ZNF83 (zinc finger protein 83)
- ZNF862 (zinc finger protein 862)

Down-regulated or lower (99):
ELK4, CISD1, HNRNPH2, KDELR2, RECK, ATP6V1D, GAPDH, TSPAN6, XPNPEP2, BAHCC1, AURKA, EYA2, ARNT2, NALF2, PROS1, GTF2F1, CCDC81, FDFT1, EPS8, EPRS1, COL11A1, RAB15, BLK, DENR, MTCL1,
JMJD6, SH3BP5, CD63, CCL5, HOXB8, CDT1, MVB12B, EPB41L2, BMAL1, NPBWR2, CDKN1C, ATG12, GRIN1, BMP1, ABHD17A, CASP3, KCND3, KCNJ16, BECN1, PLEKHH3, LDB3, AMIGO2, ITFG2, CHRNG, FBXL5,
GNG11, ABCA2, DUOX2, ARL3, CASKIN2, CLN3, AMMECR1, CRYGB, DMP1, AP2S1, CREBZF, RAC2, BGN, PIN1, APBB2, RPAP1, ARAP2, RPA3, CRB1, MYBL2, PMP22, CNKSR1, HBB, CD207, DMAC2L,
CD6, ARIH2, ARHGEF17, B3GALT1, ADM, APOBEC3G, ELF5, EHMT1, NOC2L, KCNK15, HDC, ATP6V1C1, ARHGAP33, PRR15L, MAPKAPK5, GHITM, DSP, CRYGC, METTL4, CHD3, GNPDA1, KIF2C, CDH4, ZNHIT6
